Gene set: LJP006 SKBR3 24H-GSK-1059615-1.11
Species: Homo sapiens
Database: Enrichr library LINCS L1000 Chem Pert
Set type: genes differentially expressed after treatment with a drug or compound
Resource: https://clue.io/

Up-regulated or higher (68):
ABCG1, ADAM28, AGR2, AKAP9, APOD, ATP8B1, BNIP3L, CANT1, CD24, CDK5RAP3, CDKN1C, CST1, CST4, CYTH1, DDB2, DDIT4, DEPTOR, DNAJC12, DSG2, DUSP4, ELF3, EPCAM, ERBB3, FOXO3, FXR1,
GDF15, HBP1, HTATIP2, IER3, IFITM1, KLHDC2, KRT19, LGALS8, LOC100272216, LRRFIP1, LXN, MAGED2, MAN2A1, MBNL2, MXRA5, NPIPB3, NRIP1, OBSL1, PLCB4, PTPN12, RTN2, S100P, SECISBP2L, SELENOP, SLC12A2,
SLC39A6, SLC67A1, SPDEF, ST6GALNAC2, STC1, TCN1, TCTA, TFF3, TGIF1, TNNT1, TOM1L1, TRAF5, TRIM22, TSC22D1, TSPAN1, VEZF1, WFDC2, ZKSCAN1

Down-regulated or lower (65):
AK2, ANPEP, APP, AQP1, ARPC5L, ATAD2, BIRC5, BUB1, CCL2, CCNA2, CDC20, CDC25A, CDK1, CDKN2C, CDKN3, COL1A2, CXCL10, DHCR24, DHRS2, ENO1, FABP7, FGG, GPI, GPM6B, H4C3,
HACD3, HIGD1A, HPGD, IGKC, IL1RN, KIF20A, KRT14, KRT5, KRT6A, KRT6B, LMO4, LTF, MAOB, MELK, MYBL1, MYBL2, NOP16, PBK, PGAM1, PLK1, POLR2I, PPIF, PRMT1, PTGDS, RRM2,
S100A7, S100B, SLC16A1, SLC1A1, SLC5A6, SRM, SUV39H1, TBC1D31, TIMM13, TMEM147, TMEM97, TPM1, TUBG1, UBE2S, UQCRC1
